PRMT1
Homo sapiens, Harmonizome dataset CM4AI KOLF21J CRISPRi Gene Perturbation Atlas

protein arginine methyltransferase 1. This gene encodes a member of the protein arginine N-methyltransferase (PRMT) family. Post-translational modification of target proteins by PRMTs plays an important regulatory role in many biological processes, whereby PRMTs methylate arginine residues by transferring methyl groups from S-adenosyl-L-methionine to terminal guanidino nitrogen atoms. The encoded protein is a type I PRMT and is responsible for the majority of cellular arginine methylation activity. Increased expression of this gene may play a role in many types of cancer. Alternatively spliced transcript variants encoding multiple isoforms have been observed for this gene, and a pseudogene of this gene is located on the long arm of chromosome 5. [provided by RefSeq, Dec 2011] (NCBI Entrez Gene Database, 3276)

Set type: gene perturbation
Association: gene-gene perturbation associations by differential expression of gene A following perturbation of gene B
Measurement: gene expression by RNA-seq

Increased expression (285):
PIGZ, SKOR2, CCL5, GJB5, AIFM3, PAX5, SLC15A5, OLIG1, LILRB3, OLFM4, FAM86B2, MFAP5, SHCBP1L, PKD1L1, TNNI1, SCN2B, TMPRSS11D, LDHD, CST11, ENPP1, ENPP6, NYAP2, NKAPL, HTR6, CHADL,
ZCCHC4, CARD18, PROKR2, LYNX1, HCRTR2, GALR2, ASGR2, ATP1A1, ITIH2, SLC22A6, UPP2, SLC10A4, EMCN, CCDC83, IL23A, ST8SIA4, VENTX, MRC1, PTGS1, CAPS, POSTN, ABCG5, MGARP, TMEM217, SLC28A3,
CELA1, CRH, MAGED4, NPIPA5, ABI3BP, SPINK13, LRRC61, SMCO3, MS4A6E, PNMA6F, SAPCD1, CLDN14, SIM1, FRG2C, PIRT, TMEM40, ZNF441, PCP4L1, UBE2QL1, RNF183, PRG4, PXDC1, MT3, HAO2, SQOR,
WASL-DT, C17orf114, PVALEF, C20orf204, EZHIP, PEAK3, CFAP107, H2AC1, CHCT1, MPIG6B, RNF227, TRARG1, GPR83, ZAR1L, TNFRSF19, NXPE4, ITK, IRF8, MAGEB1, KLHL33, OASL, PCDHA2, ACTL10, ELAVL4, FPR3,
FPR1, DAO, GAPDHS, GOLGA6L4, OR10AG1, VCX3B, PGLYRP1, GSC, PRR18, KLRF1, TBX3, RUNX3, CACNA1S, MSX2, CATSPERD, CD79A, RAET1E, SNAI2, CCDC152, TCF21, PDCD1, GBA3, PRSS50, FZD1, APOC3,
GABRR2, ITLN2, ADIRF, SCN3B, LMOD2, GARNL3, ADGRF1, LGALS9B, BCO1, SYT5, PFN4, TEKT5, NYX, ABCG8, TFAP2E, CSTA, C17orf107, EFCAB9, BHMT, C11orf42, KCNC2, KLHL1, AQP3, S100Z, MAP3K13,
PPP1R27, KLF9, SLC52A1, ZMYND12, CLEC18C, PXT1, PADI6, ZPLD1, IFITM10, ANGPTL5, TMEM213, VAV1, SPINK1, AGAP2, ZNF648, ASCL5, IRX5, IQSEC2, CD3D, RHOJ, HOXB7, DEFA5, EIF3A, CFP, AICDA,
ZPBP, COL6A5, KLK7, PGR, GOLGA8T, ZNF534, GPBAR1, ZBED8, PRR35, SLC38A8, TGM6, ST18, IP6K3, LY6G5C, ITGAM, KCNH4, MMP3, TNXB, TMEM175, COX19, CDCP1, NUTM1, CRHR2, XG, WBP2NL,
ATP6V1G2, TMEM221, DACT3, ARHGEF40, PLOD2, LETMD1, ACTG1, LYRM1, ZNF746, TEFM, SYN1, ARHGAP28, ACOT12, RUMY3, SLC24A5, SVOP, SPACDR, GLIPR1, HMGN5, CPE, DAPK1, FCGBP, MFSD2A, VGLL4, CIAO2A,
ZNF71, MYC, ZNF783, NDRG3, BRCA1, RPL24, UPF2, PSPC1, ERC2, CDK9, ADAMTS7, KLHL36, GABPB1, ZDHHC3, HSPB1, RPSA2, UST, RORA, CXXC5, SMC3, DDX39B, SHPK, CPEB1, NLK, YKT6,
ATAD1, RPL6, MRTFB, CTBP2, ZNF529, LRP6, RNF212B, RPS6KA5, AKAP8L, MVB12A, EIF4B, NEMP1, BRWD1, CKAP2, ADA, PIP5K1B, SYNJ2, C12orf75, CTSZ, PLXND1, STK35, LCLAT1, NBEAL1, KLHL9, BTG3,
KAZN, CIART, HS3ST1, ZSWIM6, TWIST2, CAPN6, ARL8B, SCUBE2, ABCC12, BBS9

Decreased expression (138):
- SSC5D (scavenger receptor cysteine rich family member with 5 domains)
- CCDC63 (coiled-coil domain containing 63)
- GLYCTK (glycerate kinase)
- DOK3 (docking protein 3)
- ZNF316 (zinc finger protein 316)
- ZRANB2 (zinc finger RANBP2-type containing 2)
- SLITRK4 (SLIT and NTRK like family member 4)
- SLC47A1 (solute carrier family 47 member 1)
- ACTL6B (actin like 6B)
- ZSWIM5 (zinc finger SWIM-type containing 5)
- ZNF763 (zinc finger protein 763)
- TMEM278 (transmembrane protein 278)
- CTSK (cathepsin K)
- LPIN3 (lipin 3)
- SPINK8 (serine peptidase inhibitor Kazal type 8 (putative))
- SFR1 (SWI5 dependent homologous recombination repair protein 1)
- CASP10 (caspase 10)
- SUN3 (Sad1 and UNC84 domain containing 3)
- SHISA7 (shisa family member 7)
- NPIPA2 (nuclear pore complex interacting protein family member A2)
- AZIN2 (antizyme inhibitor 2)
- TMEM184A (transmembrane protein 184A)
- MCOLN3 (mucolipin TRP cation channel 3)
- IGFBP3 (insulin like growth factor binding protein 3)
- PNLDC1 (PARN like ribonuclease domain containing exonuclease 1)
- ARHGEF18 (Rho/Rac guanine nucleotide exchange factor 18)
- SACK1A (scaffolding CK1 anchoring protein A)
- EGFLAM (EGF like, fibronectin type III and laminin G domains)
- TSSK6 (testis specific serine kinase 6)
- NWD1 (NACHT and WD repeat domain containing 1)
- GRIN2C (glutamate ionotropic receptor NMDA type subunit 2C)
- CYP27B1 (cytochrome P450 family 27 subfamily B member 1)
- PPP1R3C (protein phosphatase 1 regulatory subunit 3C)
- C6orf58 (chromosome 6 open reading frame 58)
- KLHL34 (kelch like family member 34)
- DCLK3 (doublecortin like kinase 3)
- SPMAP1 (sperm microtubule associated protein 1)
- FNDC11 (fibronectin type III domain containing 11)
- GPRASP3 (G protein-coupled receptor associated sorting protein family member 3)
- AMH (anti-Mullerian hormone)
- IGIP (IgA inducing protein)
- GDF6 (growth differentiation factor 6)
- CD53 (CD53 molecule)
- ABLIM3 (actin binding LIM protein family member 3)
- CCNA1 (cyclin A1)
- RTBDN (retbindin)
- TNFRSF25 (TNF receptor superfamily member 25)
- ZNF527 (zinc finger protein 527)
- COLEC11 (collectin subfamily member 11)
- HPSE (heparanase)
- PNMT (phenylethanolamine N-methyltransferase)
- HSP90B1 (heat shock protein 90 beta family member 1)
- IMMT (inner membrane mitochondrial protein)
- CCDC121 (coiled-coil domain containing 121)
- MAP1A (microtubule associated protein 1A)
- STAR (steroidogenic acute regulatory protein)
- NCR3LG1 (natural killer cell cytotoxicity receptor 3 ligand 1)
- TRAM1L1 (translocation associated membrane protein 1 like 1)
- CTNND2 (catenin delta 2)
- UBE2I (ubiquitin conjugating enzyme E2 I)
- CIBAR1 (CBY1 interacting BAR domain containing 1)
- P2RY1 (purinergic receptor P2Y1)
- RDX (radixin)
- C14orf39 (chromosome 14 open reading frame 39)
- SETX (senataxin)
- SEL1L3 (SEL1L family member 3)
- C2orf92 (chromosome 2 open reading frame 92)
- CDC14A (cell division cycle 14A)
- NRL (neural retina leucine zipper)
- ARNT (aryl hydrocarbon receptor nuclear translocator)
- NOVA2 (NOVA alternative splicing regulator 2)
- RCAN3 (regulator of calcineurin 3)
- MRPS31 (mitochondrial ribosomal protein S31)
- GUCA1A (guanylate cyclase activator 1A)
- FSTL3 (follistatin like 3)
- BEGAIN (brain enriched guanylate kinase associated)
- CRYAB (crystallin alpha B)
- INPP5J (inositol polyphosphate-5-phosphatase J)
- PM20D1 (peptidase M20 domain containing 1)
- IL6ST (interleukin 6 cytokine family signal transducer)
- SLC20A1 (solute carrier family 20 member 1)
- MAPKAPK2 (MAPK activated protein kinase 2)
- RMI1 (RecQ mediated genome instability 1)
- SPTY2D1 (SPT2 chromatin protein domain containing 1)
- PGBD5 (piggyBac transposable element derived 5)
- MGAT4B (alpha-1,3-mannosyl-glycoprotein 4-beta-N-acetylglucosaminyltransferase B)
- CDX4 (caudal type homeobox 4)
- IRAK4 (interleukin 1 receptor associated kinase 4)
- SCRN3 (secernin 3)
- DIPK1A (divergent protein kinase domain 1A)
- EZH2 (enhancer of zeste 2 polycomb repressive complex 2 subunit)
- PIGN (phosphatidylinositol glycan anchor biosynthesis class N)
- TNFRSF1B (TNF receptor superfamily member 1B)
- PAH (phenylalanine hydroxylase)
- HTATIP2 (HIV-1 Tat interactive protein 2)
- FBXO38 (F-box protein 38)
- IDH3B (isocitrate dehydrogenase (NAD(+)) 3 non-catalytic subunit beta)
- C1QTNF3 (C1q and TNF related 3)
- SESN2 (sestrin 2)
- CCDC163 (CCDC163 homolog)
- MTIF2 (mitochondrial translational initiation factor 2)
- EXOSC5 (exosome component 5)
- WDR20 (WD repeat domain 20)
- SPARCL1 (SPARC like 1)
- RASA2 (RAS p21 protein activator 2)
- GK (glycerol kinase)
- ZNF442 (zinc finger protein 442)
- MRPL58 (mitochondrial ribosomal protein L58)
- SUPT16H (SPT16 homolog, facilitates chromatin remodeling subunit)
- C21orf58 (chromosome 21 open reading frame 58)
- RBM25 (RNA binding motif protein 25)
- RLIM (ring finger protein, LIM domain interacting)
- TMEM185A (transmembrane protein 185A)
- HAGHL (hydroxyacylglutathione hydrolase like)
- RMDN1 (regulator of microtubule dynamics 1)
- GLCE (glucuronic acid epimerase)
- ERP44 (endoplasmic reticulum protein 44)
- DAB2 (DAB adaptor protein 2)
- UBE2V1 (ubiquitin conjugating enzyme E2 V1)
- CREB3L4 (cAMP responsive element binding protein 3 like 4)
- CKAP4 (cytoskeleton associated protein 4)
- UEVLD (UEV and lactate/malate dehyrogenase domains)
- SRXN1 (sulfiredoxin 1)
- ALG13 (ALG13 UDP-N-acetylglucosaminyltransferase subunit)
- TLL1 (tolloid like 1)
- APC2 (APC regulator of Wnt signaling pathway 2)
- ZBED1 (zinc finger BED-type containing 1)
- SEPTIN7 (septin 7)
- EIF4E (eukaryotic translation initiation factor 4E)
- BEST4 (bestrophin 4)
- ZNF580 (zinc finger protein 580)
- HELQ (helicase, POLQ like)
- GLT8D2 (glycosyltransferase 8 domain containing 2)
- SEC61A2 (SEC61 translocon subunit alpha 2)
- CBFA2T2 (CBFA2/RUNX1 partner transcriptional co-repressor 2)
- HS6ST3 (heparan sulfate 6-O-sulfotransferase 3)
- CSRP1 (cysteine and glycine rich protein 1)
- ASCC3 (activating signal cointegrator 1 complex subunit 3)
